Organism: Homo sapiens
Source: Enrichr library LINCS L1000 Chem Pert
Set type: genes differentially expressed after treatment with a drug or compound
Resource: https://clue.io/

Up-regulated or higher (73):
ACTG1, ADAP1, AGER, AGL, AMDHD2, ANKRD10, AP1M2, ARL6IP1, ART1, ATP2B3, ATXN7L1, BCL7C, BCLAF1, BIRC5, BSPRY, C1orf116, CA3, CCDC59, CCR9, CHD8, CLIP1, CREB3L1, CTF1, CYLD, DICER1,
DTNA, DYRK2, EI24, EPHA3, EPS8, FAM174C, FN1, GLO1, GPR22, GRIN1, HAVCR1, HNF4G, HNRNPH2, HSP90B1, IL16, INKA2, ITGB3, ITIH3, KLHL21, LAP3, LOC100505650, LST1, MELK, MSX1, NPBWR2,
NR0B1, NR0B2, NR2F6, NREP, ODR4, P4HA2, PMP22, PMPCA, PNLIPRP2, PNP, PPP1CC, PPP3CC, PTK2B, RARB, REG1CP, RHOV, ST3GAL6, SZRD1, TLCD3A, UTP14A, UTP25, ZNF10, ZNF586

Down-regulated or lower (45):
- AAK1 (AP2 associated kinase 1)
- ABCB6 (ATP binding cassette subfamily B member 6 (LAN blood group))
- ABCC6 (ATP binding cassette subfamily C member 6)
- ABCC8 (ATP binding cassette subfamily C member 8)
- ABCG1 (ATP binding cassette subfamily G member 1)
- ACSBG1 (acyl-CoA synthetase bubblegum family member 1)
- AP1S2 (adaptor related protein complex 1 subunit sigma 2)
- ATF7IP (activating transcription factor 7 interacting protein)
- ATP6V0A1 (ATPase H+ transporting V0 subunit a1)
- ATP6V0E1 (ATPase H+ transporting V0 subunit e1)
- BHLHE40 (basic helix-loop-helix family member e40)
- BMP7 (bone morphogenetic protein 7)
- CARD10 (caspase recruitment domain family member 10)
- CASP6 (caspase 6)
- CENPE (centromere protein E)
- CHN2 (chimerin 2)
- CLUL1 (clusterin like 1)
- CTAG2 (cancer/testis antigen 2)
- DKK3 (dickkopf Wnt signaling pathway inhibitor 3)
- DNAH17 (dynein axonemal heavy chain 17)
- DNAH3 (dynein axonemal heavy chain 3)
- DNTTIP2 (deoxynucleotidyltransferase terminal interacting protein 2)
- DRAP1 (DR1 associated protein 1)
- DYRK1B (dual specificity tyrosine phosphorylation regulated kinase 1B)
- EIF4B (eukaryotic translation initiation factor 4B)
- FLT1 (fms related receptor tyrosine kinase 1)
- FRMPD4 (FERM and PDZ domain containing 4)
- FXYD7 (FXYD domain containing ion transport regulator 7)
- FZD9 (frizzled class receptor 9)
- GRB10 (growth factor receptor bound protein 10)
- HADHB (hydroxyacyl-CoA dehydrogenase trifunctional multienzyme complex subunit beta)
- HFE (homeostatic iron regulator)
- HS6ST1 (heparan sulfate 6-O-sulfotransferase 1)
- LHFPL6 (LHFPL tetraspan subfamily member 6)
- LINC01565 (long independently transcribed non-coding RNA 1565)
- NPAS2 (neuronal PAS domain protein 2)
- PDGFRA (platelet derived growth factor receptor alpha)
- PLPP1 (phospholipid phosphatase 1)
- PPID (peptidylprolyl isomerase D)
- RUVBL1 (RuvB like AAA ATPase 1)
- SINHCAF (SIN3-HDAC complex associated factor)
- SKP1 (S-phase kinase associated protein 1)
- STX1A (syntaxin 1A)
- TAF6 (TATA-box binding protein associated factor 6)
- WDTC1 (WD and tetratricopeptide repeats 1)

Set: CPC014 A375 6H-BRD-U86922168-10.0
